Organism: Homo sapiens
Source: BioGRID ORCS
Library: Bassik Human CRISPR Knockout Library (CRISPRn, knockout, Cas9)
Format: Pool, positive and negative selection
Genes scored: 19828
Analysis: Phenotype scores based on log2 fold enrichments
Hit criterion: Score.1 (T-score) < -2.5 OR Score.1 (T-score) > 3.0
Study: Han K (2020), PMID 32238925

Hits (332):
MEN1, GPN3, TCP1, MPI, BAIAP2L1, STAT3, INPP5A, NFAT5, COMMD7, KLF7, SPPL3, ATAD3A, ZNF367, SHOC2, KRAS, YIPF5, PSMA5, EML4, TAF5L, GTF3C1, ARF1, TSPYL1, DDX6, BHLHE40, BCL2L1,
HIGD1C, MAPK1, PSMC1, ABI1, ADAP1, NARS1, IPPK, AL391152.1, MAP2K4, TIGD1, TLE3, PABIR1, STX4, PRR15L, PRPF40A, HSBP1, TRAF7, MAP3K2, CYLD, SCAF8, IL6ST, ARHGAP29, CREBBP, GTF2A2, CHURC1,
CSK, CSNK2A1, ERBB2, ISG15, DLG1, TLK2, AGAP2, NQO1, SLC39A9, CTAGE15, RNF126, PDS5B, TADA2B, NAMPT, MAPK7, SUPT6H, XPNPEP1, CYTIP, KCTD13, CRK, MAT2A, ACTL6B, GIGYF1, CDC50B, G3BP2,
TRBV29-1, SRSF5, MYBL1, SYVN1, POLR2H, GBGT1, IRX3, OR4P4, ANKRD20A1, DNM1, TRBV6-5, COPB1, FBLN5, EGFL7, ZNF469, ALG1, ARF6, SMPD3, TMEM186, NPIPA7, AC015987.2, NAA40, KIF12, AC069547.2, CMTM5,
EGFR, MTR, TLE1, ARPC2, MPRIP, RBMX, GLIS2, UNG, CLDN22, SMPD4, ALG12, PAPLN, GNAI2, SNX20, CTD-2021H9.3, DYRK1A, USP48, LRFN4, ANKDD1A, ADAR, TRGV1, KIF20A, SLC25A22, EHBP1L1, DAXX,
PTBP1, HMGXB4, GALNT16, TUBB, SARNP, WEE1, GNAI3, RAB10, ERLEC1, APOBR, COASY, SLC33A1, PPP1R12C, IGF1R, SAP30BP, SMARCA4, UQCRB, SPEN, AC011551.3, PTEN, EIF4A1, NANOS2, MBTPS2, ATG7, BRD7,
ZNF639, C19orf67, CRYAB, EZH2, DNAJC24, RRAGA, IRF2BP2, PYURF, PPP4C, CWC27, EPHA2, COPS7A, NLE1, CS, DMAC2, VPS11, EED, GNA13, AURKAIP1, FOXRED1, DDX56, ASXL2, ACO2, EWSR1, TMOD3,
TAOK1, OPA3, AP2M1, TNS3, NDUFB11, BRCC3, RBBP7, FASTKD5, COG7, SHB, SNRPB2, HMGB1, LMNA, IFNAR1, PAWR, CALM3, IQCN, IKZF3, ROMO1, SLC25A11, IBA57, MRPS6, YME1L1, IPO9, RUNX1,
SLC39A1, HINT1, DAPK3, WNK1, GTPBP6, RP11-468E2.4, ZFX, PSPC1, RRAGC, CAPZB, PPP4R2, PATJ, COPS4, ATG5, ATG3, NDUFA2, COA7, FIP1L1, LYN, PRRC2C, SOX4, ILK, IPO5, IDH3A, VPS18,
SMG7, NDUFS7, THAP1, ZC3H4, FNTA, HMBS, SCO1, DDX42, SPNS1, GTPBP10, PDCD10, CLK2, PAGE2, ENO1, RBBP6, C1QTNF9B, STK25, H2BC21, MED10, OXSM, FLII, PPA2, DUSP5, HAPSTR1, USP14,
DNAJC9, CYB5R4, BRD9, FASN, RASA2, MECR, AMOTL2, SIRT1, RBFA, CYRIB, BICRA, ARID2, IARS2, STK40, RP11-512M8.5, NF1, TFB1M, DET1, VPS39, VPS16, NUAK2, CTNND1, MRPS12, BRD4, INPPL1,
TSFM, HSD17B12, ACLY, ROCK1, MRPL40, DNAJC11, KHDC4, PYGO2, ARMC7, VPS13A, SOCS3, CUL5, MTCH2, NRDC, AJUBA, PPP2R1A, TLN1, RHOA, TXNRD1, COP1, DPH6, FURIN, WIPI2, MTPAP, STEEP1,
PRR12, HSPA14, LAMTOR2, ELAVL1, CHP1, ATG10, HDAC8, PABPC1, DPF2, YBEY, DRAP1, TIPRL, NDUFA1, FCHO2, PITRM1, ROCK2, NIPBL, PICALM, DPH1, DPH2, MAU2, MED24, FOXA2, ARNT, CAB39,
BAP1, ERRFI1, DDA1, HEMK2, NF2, DR1, BTAF1

Screen: Cell-essential genes and growth restrictive genes in spheroid growth conditions compared to mono-layer growth conditions in NCI-H1975, 3D spheroid growth
The authors identified genes with differential effects in 3D growth conditions by normalizing 3D phenotypes against the corresponding 2D phenotypes (3D/2D).|KO of genes with a positive T-score results in increased proliferation, suggesting the gene normally acts in a growth restrictive manner. KO of genes with a negative score results in decreased proliferation, suggesting the gene normally acts in a cell-essential manner
Cells: NCI-H1975 (Non-Small Cell Lung Cancer Cell Line)
Setup: Timecourse, 21 Days, 3D spheroid growth
Phenotype: cell proliferation
